Gene list: LJP006 HCC515 24H-canertinib-0.12
Species: Homo sapiens
Database: Enrichr library LINCS L1000 Chem Pert
Set type: genes differentially expressed after treatment with a drug or compound
Resource: https://clue.io/

Up-regulated or higher (53):
- ASS1 (argininosuccinate synthase 1)
- CA12 (carbonic anhydrase 12)
- CAPN1 (calpain 1)
- CD14 (CD14 molecule)
- CD44 (CD44 molecule (IN blood group))
- CDH6 (cadherin 6)
- CETN2 (centrin 2)
- CFB (complement factor B)
- CLIC5 (CLIC family member 5)
- CPVL (carboxypeptidase vitellogenic like)
- CSTA (cystatin A)
- CTSB (cathepsin B)
- CXCL5 (C-X-C motif chemokine ligand 5)
- CYP1B1 (cytochrome P450 family 1 subfamily B member 1)
- DYNLT3 (dynein light chain Tctex-type 3)
- ELF3 (E74 like ETS transcription factor 3)
- FGB (fibrinogen beta chain)
- FXYD2 (FXYD domain containing ion transport regulator 2)
- GPX3 (glutathione peroxidase 3)
- H2AC6 (H2A clustered histone 6)
- HMOX1 (heme oxygenase 1)
- HOXC6 (homeobox C6)
- HSPA1A (heat shock protein family A (Hsp70) member 1A)
- KCNJ16 (potassium inwardly rectifying channel subfamily J member 16)
- KRT14 (keratin 14)
- KRT15 (keratin 15)
- KRT19 (keratin 19)
- KRT4 (keratin 4)
- KRT5 (keratin 5)
- LCN2 (lipocalin 2)
- MUC1 (mucin 1, cell surface associated)
- MUC16 (mucin 16, cell surface associated)
- PAX8 (paired box 8)
- PCP4 (Purkinje cell protein 4)
- PDZK1 (PDZ domain containing 1)
- PDZK1IP1 (PDZK1 interacting protein 1)
- PERP (p53 apoptosis effector related to PMP22)
- RALGDS (ral guanine nucleotide dissociation stimulator)
- RARRES1 (retinoic acid receptor responder 1)
- RPS4Y1 (ribosomal protein S4 Y-linked 1)
- SCNN1A (sodium channel epithelial 1 subunit alpha)
- SELENOP (selenoprotein P)
- SERPINA1 (serpin family A member 1)
- SLC16A5 (solute carrier family 16 member 5)
- SLPI (secretory leukocyte peptidase inhibitor)
- SPINT2 (serine peptidase inhibitor, Kunitz type 2)
- SPOCK2 (SPARC (osteonectin), cwcv and kazal like domains proteoglycan 2)
- SYNE2 (spectrin repeat containing nuclear envelope protein 2)
- TACSTD2 (tumor associated calcium signal transducer 2)
- TRIM29 (tripartite motif containing 29)
- UGDH (UDP-glucose 6-dehydrogenase)
- VGLL1 (vestigial like family member 1)
- ZNF185 (zinc finger protein 185 with LIM domain)

Down-regulated or lower (35):
- POLR3K (RNA polymerase III subunit K)
- IER2 (immediate early response 2)
- FOSL1 (FOS like 1, AP-1 transcription factor subunit)
- DPYSL2 (dihydropyrimidinase like 2)
- HOPX (HOP homeobox)
- ABHD6 (abhydrolase domain containing 6, acylglycerol lipase)
- RRM2 (ribonucleotide reductase regulatory subunit M2)
- NIBAN1 (niban apoptosis regulator 1)
- LMNB1 (lamin B1)
- LIMCH1 (LIM and calponin homology domains 1)
- POSTN (periostin)
- NAV3 (neuron navigator 3)
- PHLDA2 (pleckstrin homology like domain family A member 2)
- RHOB (ras homolog family member B)
- EIF5A (eukaryotic translation initiation factor 5A)
- PDE4B (phosphodiesterase 4B)
- PLAC8 (placenta associated 8)
- TUBA4A (tubulin alpha 4a)
- AXL (AXL receptor tyrosine kinase)
- SPRY2 (sprouty RTK signaling antagonist 2)
- HBEGF (heparin binding EGF like growth factor)
- IER3 (immediate early response 3)
- ZWINT (ZW10 interacting kinetochore protein)
- CCP110 (centriolar coiled-coil protein 110)
- SLC20A1 (solute carrier family 20 member 1)
- MYBL1 (MYB proto-oncogene like 1)
- DNAJA3 (DnaJ heat shock protein family (Hsp40) member A3)
- DUSP6 (dual specificity phosphatase 6)
- CCND1 (cyclin D1)
- ARL4C (ARF like GTPase 4C)
- LHX2 (LIM homeobox 2)
- MAGEA3 (MAGE family member A3)
- RAPGEF5 (Rap guanine nucleotide exchange factor 5)
- COL3A1 (collagen type III alpha 1 chain)
- EGR3 (early growth response 3)
